Organism: Homo sapiens
Source: Harmonizome dataset Carcinogenome Chemical Perturbation Carcinogenicity Signatures
Set type: small molecule perturbation
Association: gene-small molecule perturbation associations by differential expression of gene following small molecule perturbation
Measurement: gene expression by L1000 assay

Increased expression (20):
- CXCR4 (C-X-C motif chemokine receptor 4)
- MEF2C (myocyte enhancer factor 2C)
- RAB11FIP2 (RAB11 family interacting protein 2)
- SSBP2 (single stranded DNA binding protein 2)
- NUDT9 (nudix hydrolase 9)
- PDIA5 (protein disulfide isomerase family A member 5)
- DNAJC1 (DnaJ heat shock protein family (Hsp40) member C1)
- IGHMBP2 (immunoglobulin mu DNA binding protein 2)
- GMPPB (GDP-mannose pyrophosphorylase B)
- NDUFAF3 (NADH:ubiquinone oxidoreductase complex assembly factor 3)
- PAF1 (PAF1 component of Paf1/RNA polymerase II complex)
- WDR6 (WD repeat domain 6)
- LYRM1 (LYR motif containing 1)
- QPRT (quinolinate phosphoribosyltransferase)
- TIMM17B (translocase of inner mitochondrial membrane 17B)
- FAT1 (FAT atypical cadherin 1)
- VAV3 (vav guanine nucleotide exchange factor 3)
- MYH8 (myosin heavy chain 8)
- BCAP29 (B cell receptor associated protein 29)
- MYH3 (myosin heavy chain 3)

Decreased expression (26):
- CCNB1 (cyclin B1)
- IARS2 (isoleucyl-tRNA synthetase 2, mitochondrial)
- SLC5A6 (solute carrier family 5 member 6)
- PCNA (proliferating cell nuclear antigen)
- PSMB8 (proteasome 20S subunit beta 8)
- VDAC1 (voltage dependent anion channel 1)
- TIMP1 (TIMP metallopeptidase inhibitor 1)
- IPO13 (importin 13)
- C1QBP (complement C1q binding protein)
- TSPOAP1 (TSPO associated protein 1)
- LGR4 (leucine rich repeat containing G protein-coupled receptor 4)
- LSM5 (LSM5 homolog, U6 small nuclear RNA and mRNA degradation associated)
- ATP7B (ATPase copper transporting beta)
- IDH3B (isocitrate dehydrogenase (NAD(+)) 3 non-catalytic subunit beta)
- EPS8L3 (EPS8 signaling adaptor L3)
- GDF15 (growth differentiation factor 15)
- KIF3C (kinesin family member 3C)
- TRIB3 (tribbles pseudokinase 3)
- CHFR (checkpoint with forkhead and ring finger domains)
- TMEM94 (transmembrane protein 94)
- PIK3C2B (phosphatidylinositol-4-phosphate 3-kinase catalytic subunit type 2 beta)
- LOC102723713 (TP53-target gene 3 protein)
- PANK2 (pantothenate kinase 2)
- SNRPB2 (small nuclear ribonucleoprotein polypeptide B2)
- SNRPE (small nuclear ribonucleoprotein polypeptide E)
- PFN1 (profilin 1)

Gene set: CRCGN015_MCF10A.WT.HP_24H:G09
2-chloroacetophenone 11.33 um perturbation at 24 h in MCF10A.WT.HP (Carcinogenome)
